Set: CPC020 HA1E 6H-BRD-K53308430-10.0
Species: Homo sapiens
Database: Enrichr library LINCS L1000 Chem Pert
Set type: genes differentially expressed after treatment with a drug or compound
Resource: https://clue.io/

Up-regulated or higher (48):
ACAA2, ADH5, AGK, APOA1, APOE, ARFGAP1, ARHGAP11A, ARID4B, ATP1A1, AURKA, CACYBP, CAPRIN1, CARMIL1, CD80, CLEC11A, CTSE, CTTN, DEFB1, DNAH3, DNAJC15, EHD4, EIF1AX, EYA2, FLJ42627, FOXM1,
FUBP1, H2BC21, HLA-DRA, HYAL4, ID3, ID4, IDH3A, IFRD1, IGF1R, IL22RA1, MIR9-1HG, P2RY14, P2RY2, PARD3, PIK3R4, RADX, RBCK1, RBM6, RETREG2, RNH1, STX1A, TDRD3, TIPARP

Down-regulated or lower (35):
- ARHGAP25 (Rho GTPase activating protein 25)
- FBN2 (fibrillin 2)
- LYRM1 (LYR motif containing 1)
- RAB11B (RAB11B, member RAS oncogene family)
- CAMK1G (calcium/calmodulin dependent protein kinase IG)
- EED (embryonic ectoderm development)
- PLEKHJ1 (pleckstrin homology domain containing J1)
- FKBP1A (FKBP prolyl isomerase 1A)
- RPN1 (ribophorin I)
- CER1 (cerberus 1, DAN family BMP antagonist)
- CENPM (centromere protein M)
- CD163 (CD163 molecule)
- IDUA (alpha-L-iduronidase)
- APEH (acylaminoacyl-peptide hydrolase)
- ABHD2 (abhydrolase domain containing 2, acylglycerol lipase)
- CREB3L1 (cAMP responsive element binding protein 3 like 1)
- ALDH9A1 (aldehyde dehydrogenase 9 family member A1)
- ASPN (asporin)
- CNGB1 (cyclic nucleotide gated channel subunit beta 1)
- ATP2B2 (ATPase plasma membrane Ca2+ transporting 2)
- IGFBP3 (insulin like growth factor binding protein 3)
- NCK2 (NCK adaptor protein 2)
- PSMD9 (proteasome 26S subunit, non-ATPase 9)
- APOBR (apolipoprotein B receptor)
- ANK1 (ankyrin 1)
- CLEC1B (C-type lectin domain family 1 member B)
- DDX28 (DEAD-box helicase 28)
- AXIN1 (axin 1)
- ALDOA (aldolase, fructose-bisphosphate A)
- OXA1L (OXA1L mitochondrial inner membrane insertase)
- ATXN7L1 (ataxin 7 like 1)
- CEP135 (centrosomal protein 135)
- IGFBP1 (insulin like growth factor binding protein 1)
- TP53BP1 (tumor protein p53 binding protein 1)
- EML3 (EMAP like 3)
